# PDE5A

Organism: Homo sapiens
Source: CM4AI KOLF21J CRISPRi Gene Perturbation Atlas, Harmonizome

Up-regulated genes (257):
ABCA9, ABCB1, ABCG4, ABI1, ADAM17, ALG10B, ALOX15, ANGPTL8, ANO3, APBB1IP, ARB2A, ASB11, ATP5MGL, BMP2, BMP3, BMP5, BTBD16, C14orf119, C1QBP, CABCOCO1, CACNG3, CASQ1, CATSPER3, CCDC170, CCDC85B,
CCDC9B, CD160, CD1D, CD27, CDC37, CDC45, CDCA3, CDHR5, CFAP47, CFAP54, CFAP97D2, CGB1, CHCT1, CIB4, CIDEA, CIMIP2B, CKM, CLCNKA, CLDN14, CLDN2, CLDN9, CLEC19A, CLPSL1, CMKLR1, COX7A1,
CRX, CRYAA, CSRNP1, CXCL16, CYP2A6, CYP2C8, CYP3A43, DBX2, DEPP1, DLL1, DMP1, DMRT1, DSN1, DTX3L, DYNAP, ECHDC3, EDN3, EIF4E1B, EPHA10, EPHB3, ERCC6, ERICH6B, FAM135B, FAM90A1, FBXO43,
FNDC11, FNDC7, FNDC8, FOXL2NB, GDAP1, GFY, GNG8, GOLGA6L4, GOLGA8R, GPAT2, GPR61, GRIA2, GRIN1, HAUS2, HCRTR2, HEMGN, HES2, HIC1, HRCT1, IGFL2, IGSF23, INPP5B, IRGC, IRGM, IRX5,
ITGA11, ITGB3, ITGB7, ITK, KCND3, KCNE2, KCNK7, KCNRG, KCNS1, KIAA0753, KLHL20, KLLN, KLRK1, LACC1, LCNL1, LCT, LGALS7B, LIPH, LIX1, LMX1B, LOC124900192, LOXHD1, LRRC26, LRRC55, LRRN4CL,
LST1, LTB4R, MAP3K7CL, MATCAP2, MCCC1, MEIG1, MEIOSIN, MGA, MGP, MROH5, MRPL3, MRPL51, MT3, MUC12, MUC5B, MUSTN1, MYBPC1, MYL3, MYLK2, MYOM2, NAMPT, NME8, NPC1, NPIPB7, NR2C2AP,
NSG2, OAZ3, ONECUT3, OPRK1, OR2A25, OR56A3, OR9Q1, P2RY6, PADI2, PAG1, PANX3, PARP15, PAX6, PFDN4, PFKFB1, PFN4, PHACTR3, PITHD1, PLEKHG7, PNLIPRP1, POPDC2, PRG2, PRM1, PRSS21, PSMA2,
PTGER1, PTH2, PTPN7, PTS, RAB7B, RASD1, RASL10A, REELD1, RGCC, RIN1, ROBO4, RORC, RPL32, RPS23, RPS27A, RS1, RSF1, RSPH10B2, S100A14, S100Z, S1PR1, SGCE, SH3BP2, SH3GL2, SHC4,
SHISA3, SLC16A8, SLC6A5, SLC9A2, SLCO4C1, SMPDL3B, SNX21, SPAM1, SPATA31H1, SPATA46, SPMIP11, SRI, STAP1, STRN4, STT3A, SYNGR4, SYT8, TACR2, TAF13, TAS2R46, TBX3, TCHHL1, TDRD6, TERF1, TGFBI,
TGM3, TLR2, TMEM95, TMPRSS11D, TNFRSF11B, TNFSF15, TNFSF4, TPT1, TRPT1, TRPV5, TTC29, TTC39B, USP26, USP54, UTS2B, VAX2, VCX, VWA3B, VWA7, WDR36, WNT7A, WNT9B, XCL2, YWHAG, ZBED6,
ZEB1, ZMYND15, ZNF683, ZNF764, ZNF816, ZNF843, ZWINT
